# Cell-essential genes in SJSA-1

Organism: Homo sapiens
Source: BioGRID ORCS
Library: Avana (CRISPRn, knockout, Cas9)
Format: Pool, negative selection
Genes scored: 17670
Analysis: CERES
Hit criterion: Score.2 (FDR) < 0.05
Study: Meyers RM (2017), PMID 29083409

To identify gene hits at an FDR < 0.05, ORCS estimated FDRs for the CERES Avana dataset using customized gold-standard positive and negative sets of genes. The custom positive set included genes essential in at least 90% of cell lines in both the CERES Avana dataset (PMID:29083409) and the 10 lines included in Bertomeu et al. (PMID:29038160). The custom negative set included genes essential in zero cell lines from one of the two datasets and in <=10% of the other dataset.

Hits (1848):
POLR1C, SNRPD1, GINS2, RAN, YARS1, EIF2S1, AIRIM, WEE1, RUVBL1, PSMA6, PSMA2, PCNA, KPNB1, DBR1, BUB3, TXNL4A, RPL12, DONSON, SARS1, TARS1, POLR3A, CDC45, ANAPC11, UTP4, PSMG4,
RPS16, POLR2L, NARS1, CCT3, YRDC, ANAPC4, PSMA3, PSMD7, PSMB3, GINS1, RPS11, NCAPG, CIAO1, CDK7, ATP2A2, MTREX, PSMD14, CDC123, CHAF1B, LSM2, VCP, PSMD3, SF3B4, BRF2, PPWD1,
SMU1, RPLP2, SNRNP200, SRSF7, SRSF2, GTF2B, MAK16, RPL5, WDR18, NEDD1, GGPS1, RPL4, FARSB, PSMA1, PAFAH1B1, CLNS1A, CPSF4, TRMT112, PELP1, DDX49, KARS1, SNRNP25, SNRPF, EIF5, ALG11,
PSMA4, RPP21, NUF2, EIF3M, KIF11, RPL18, TONSL, RPS20, XAB2, PSMB5, COPB1, INTS9, SS18L2, MASTL, PSMA5, SPC24, ANKLE2, INTS3, POLD3, NEDD8, PHF5A, CDK9, SLC39A7, RAE1, DDX54,
CHEK1, BIRC5, DDX56, GUK1, ETF1, SOD1, SNRPE, TOP3A, PDRG1, SMC2, DTL, SPOUT1, EIF3I, POLR2A, PRMT1, SF1, PPP2R1A, DPAGT1, SAE1, POLR1A, DYNLRB1, SRP54, HNRNPK, BUD23, POP5,
EIF4A1, PUF60, AARS1, NCBP2, UBA2, PSMD13, DDB1, SBDS, NOP58, WDR5, MTBP, PRPF31, CDK1, POLR2E, INTS11, ALDOA, TUBGCP2, RRM1, YJU2, RPL23, IARS1, LONP1, RPL8, NUP93, CDCA8,
RFC2, VPS25, MED17, TSR1, ALG2, RPS6, POLE, TUBG1, CARS1, LRR1, METTL16, PRPF19, SNRPB, RPS29, GTF2A2, POLR3B, CDC23, TTC27, RPS9, SNRPA1, EIF3A, LSM7, SMC3, RPL24, COPG1,
PRELID1, ZPR1, EIF2B3, ACTL6A, TBCB, MMS22L, TIMM10, CCT2, SDE2, NUDT21, COPA, TRAPPC4, NIP7, EIF3B, ESPL1, EXOSC8, POLR2B, DHX37, POLE2, PSMA7, DDX55, RUVBL2, POLD1, CCT4, CDAN1,
EEF2, RCC1, POLR2I, DYNC1H1, PWP2, CHCHD4, FEN1, SNRPG, UBE2I, WDR43, RNGTT, URB1, TBC1D3C, BUD31, TOP2A, SNRNP35, RPS28, POLR3H, TAF6, GAPDH, AURKB, RPL3, OSGEP, RPA1, SNRPD2,
RABGGTB, CDC16, MYC, LUC7L3, TRNT1, RSL24D1, ELP6, DHX15, CRCP, CDIPT, LETM1, SF3A1, RPP40, RPS19, NOC4L, MCM7, NOP56, WDR55, ISCU, CENATAC, TUT1, PSMD4, PSMC6, RPL10A, DDX10,
PRPF38A, HARS1, RPA3, RPS8, WDR77, RAD21, RABGGTA, CLP1, BUB1B, RTF2, RPL37, RPS13, PDCD2, FAU, EIF3E, SF3A2, EXOSC4, UTP15, SRP14, AURKA, DDX47, MIS18A, TRRAP, PFDN2, GEMIN5,
XPO1, RPLP0, ATR, RPL9, PRPF6, COPB2, SNRPC, TRAPPC3, TANGO6, NUP43, IARS2, FBL, MED30, NFS1, ERH, CCNA2, VARS1, PRC1, DAD1, POLR2J, CIAO3, HYOU1, PRMT5, TRIAP1, RNPC3,
TXN, RFC3, DHX8, XRN2, GEMIN6, NDC80, MRE11, TOMM22, DYNC1I2, ECD, ZNHIT2, WDR12, CDC20, RPS3, MMS19, CFAP298, MED11, RPF2, LSM8, PPA1, PCF11, CDC27, FARSA, NUP133, WDR74,
RRP12, EPRS1, LTO1, EIF3CL, HNRNPH1, PCBP1, SBNO1, NOP10, GINS4, RPL11, CIAO2B, RPL26, RPL27A, SNW1, FOXD4, NUS1, USP5, POLR1B, RPAIN, DNAJC17, PSMB4, UPF2, ELP1, BYSL, RBM22,
LYRM4, CTCF, TINF2, SEPSECS, BMS1, EXOSC6, PRIM1, SSRP1, XRCC6, CNOT3, COPS5, ABCE1, RTCB, ARL2, COPS3, RPL7, TTC4, PRPF8, GTF3A, SNAPC1, SNAPC5, DCTN5, CPSF1, RPS17, TIMELESS,
U2AF2, CHORDC1, RBM39, GARS1, RPS25, POLR2C, RACK1, NUTF2, HSPA9, FCF1, U2AF1, GTPBP4, PES1, DTYMK, CDC5L, RACGAP1, POLR2D, CDC7, GRPEL1, TUBB, MTOR, TAF1C, PMPCA, UTP20, POLR3K,
SRSF3, ORC6, RRM2, QARS1, EXOSC2, TRAPPC1, KRI1, HSPA5, ALG1, MED22, MED8, DPH3, PFDN6, CCT8, SRBD1, COPS6, WDR82, RPS15A, CHMP2A, PAM16, UBL5, PLK1, EIF2B1, ISY1, DHX33,
NAA50, PSMG2, TPI1, ELAC2, ELP3, HAUS1, SUPT16H, NOL9, SUPT6H, SRRM1, CSE1L, PKM, DUT, CHAF1A, POLR3F, NCAPD3, NACA, EXOSC3, CWC22, NELFB, CHMP4B, PSMC2, ELP5, THOC7, SF3B3,
SSU72, RPL27, CPSF3, NSF, ARCN1, PSMC3, PMPCB, ANAPC2, USP36, RPL19, EIF1AD, ROMO1, PMF1, TRAPPC11, RPA2, SEH1L, NVL, KAT8, ARMC7, WDHD1, UBTF, RNMT, MCM2, PSMC5, NIFK,
MCM5, PSMB2, EIF2B2, MIS18BP1, GPN1, MSTO1, ATP6V1B2, SF3B5, THAP1, PAK1IP1, HSPD1, CSTF1, ZMAT2, LSM5, PLK4, RPS27A, NMD3, UBA3, EIF3G, MNAT1, POLR2K, PHB1, CHERP, RSL1D1, TPX2,
EXOSC5, PSMB6, SNAPC2, PPP1R8, TMA16, GNB1L, PSMD6, SEC13, RPP30, NOP16, SFPQ, TAF10, SRFBP1, RBBP5, TBC1D3H, HSCB, RPN1, CKAP5, GTF2E1, PHB2, EFL1, CCND1, RPL13, WNK1, URM1,
RRP1, GPN2, POP7, GTF2E2, TUBGCP4, NAA20, RPL35, SPC25, SNU13, EIF3H, NRBP1, SEC61A1, WARS1, TBL3, RPAP1, MCM4, CCNH, PRPF38B, PI4KA, RMP64, CDC6, WDR3, SF3B1, ELOB, NDOR1,
RPL32, SNRNP70, TTI1, NCBP1, DCTN3, SEC61G, NOL6, DSN1, MED4, ACTR8, HINFP, RFT1, PPP1R10, NUBP2, THOC1, PSMB7, DDX23, KIF23, POLR1E, PLRG1, INTS1, HEATR1, NRDE2, RPL18A, NOL10,
IMP4, CENPK, TTK, RPS24, PRPF4, RBM48, WBP11, SYMPK, SYS1, SNRPD3, CDT1, IPO7, NOP2, ACTR6, COPZ1, CRNKL1, ZNF207, TBCA, ZBTB35, NAT10, KRR1, RPL17, CHMP6, PDCD11, SART3,
RBM28, EEF1G, FNTB, TNPO3, INTS7, NUP205, CINP, ARIH1, TOMM20, RPL14, PSMG3, IPO13, NLE1, PSTK, PGAM1, POLR2G, PSMD11, PABPN1, NSA2, TBCC, PPP1R12A, PABPC1, ILF3, AFG2B, SCFD1,
ZNF830, UPF1, NUP85, PPP4C, RIOK2, RBM14, NAE1, ESS2, RAD51, LSM4, INTS4, TOMM40, ZMAT5, RPS18, CHMP3, NAA15, EIF3F, EIF3D, RANGAP1, RCL1, RPL31, PSMC4, CPSF2, NCAPH2, TLN1,
UFD1, RRS1, SPCS2, RBM8A, TAMM41, UFM1, POLR1H, LSM6, ERCC2, HSPE1, TCP1, SNAPC3, BRAT1, URI1, WDR75, MDN1, MAGOH, MED6, GINS3, VPS28, ATP6V0C, BANF1, BRD4, RPS23, MEPCE,
TAF2, PSMG1, GSPT1, TAF5, POLD2, NOC3L, TP53RK, NUP88, WDR73, DHDDS, CENPN, PSMD1, SLU7, PREB, SHQ1, PPP1R11, HYPK, LTV1, IMP3, PRDM10, NPLOC4, SAP30BP, CDC73, AHCTF1, UBR4,
RPL36, SNIP1, SGO1, RBM25, DNAJA3, RRN3, GBF1, LSM3, RFC5, MED28, CEBPZ, TEX10, SMNDC1, MCM6, EIF5A, RPP25L, ACTR1A, CCT5, TOP1, RPP14, ESF1, POLR3C, SON, BRIX1, SMG5,
ADAT2, EIF4G1, MFAP1, ALG14, NSMCE2, TPRKB, MOCS3, TBCD, DARS1, DDX41, RPL23A, PPIL4, DDX24, DMAP1, EIF4A3, POP1, HSPA8, TSEN2, MVD, MRTO4, SNRNP27, NOP53, COPS8, RBBP8, POLR2F,
UTP25, PSMB1, YKT6, POLR3E, ILF2, CMTR1, RPF1, DNAJC9, GNL2, GTF2H4, POLR2H, INCENP, CNIH4, GPN3, UTP18, RPL38, SAP18, DDOST, TRAIP, TPT1, CAPZB, NOB1, SNUPN, CSNK2B, CHD4,
EFTUD2, TAF8, HAUS3, NPAT, KANSL3, TICRR, H3C15, MIS12, ORC3, TAF1D, E4F1, FIS1, PTPMT1, CENPW, CUL1, ATP6V1F, SMC4, ANAPC5, RBBP4, SMN2, NCAPH, DDX18, HAUS5, WDR70, VRK1,
PPAN, ZNHIT3, SPCS3, CDC37, METTL14, ANAPC15, VHL, FDXR, PNKP, RBM17, VPS13D, CDC42, TSEN54, MAD2L1, EP400, MCM3, SF3B2, ACTR2, SFSWAP, DHPS, RPL37A, STIL, RBBP6, CTDP1, COPS4,
HNRNPU, SMG6, TRAPPC8, NUP62, TOPBP1, UTP23, H2BC11, XRCC5, PAF1, TAF7, ZNF574, GTF3C4, CCT6A, PAXBP1, ANAPC1, BUD13, RPS14, EXOSC10, HNRNPL, RAC1, EXOSC7, PPP1R7, CIAPIN1, NHP2, UBA5,
NUBP1, IK, RPS21, MVK, AFG3L2, DDX51, RAD51D, TUBGCP5, SRP9, POLA2, ZCCHC9, GTF3C5, MPHOSPH10, RTEL1, NUP160, WWTR1, SF3B6, NUP107, SPRTN, PPP1R2, SEM1, ZC3H8, TIPIN, SRSF11, STX5,
PPRC1, UBAP1, ARF4, HJURP, FERMT2, CENPH, MED21, TSPYL5, RPS12, AKIRIN2, CTU2, RNF4, CCNL1, PTPN23, THG1L, ORC4, HAUS6, NCAPG2, LSG1, PWP1, PELO, RPAP2, UTP3, NCAPD2, OIP5,
AFG2A, HMGCS1, ACTR10, UBE2L3, RRP7A, VIRMA, PPP1CB, RARS1, ATP6V1G1, ATP6V0B, TXNL4B, SNF8, UBE2M, ZC3H18, METTL3, SUPT5H, RPLP1, TIMM44, AK6, SRSF1, RPL7A, NOL12, TMEM258, DIMT1, SMG1,
DCTN1, DOHH, EIF2B4, ACIN1, KTI12, TRAPPC5, ATP6V1A, DIS3, EIF6, NGDN, ELP2, DDX42, RFC4, SEC16A, BRF1, CUL2, GRWD1, ISG20L2, NUP214, SACM1L, CCNK, SENP6, ORC5, RMI1, CDK11A,
KIN, CHMP5, NELFA, NUDC, LSM11, EIF4E, TUBA1B, CCDC174, DCTN6, RPP38, RPS5, PDAP1, SSB, AQR, EEFSEC, BANP, PSMD2, ABCF1, TERF2, RPS15, LARS1, TRMT61A, IPO9, SRP72, OPA1,
THOC5, MYBBP1A, SNAPC4, NKAPD1, RIOK1, CHMP7, GTF2H3, VPS18, DNAAF10, PGS1, DDX20, DDX59, BARD1, MED18, FXN, ZW10, GNL3, EMC3, TTI2, RPAP3, NUDT4, GPS1, NAA25, ANAPC13, ZBTB11,
BOP1, NOP14, NSMCE1, WDR4, PSMC1, RPN2, BORA, PRKRA, NOC2L, TMEM167A, SYF2, CLTC, NOL8, SRPRA, RPTOR, CCDC59, TXNRD1, PLA2G10, TRMT5, MED26, PRPF40A, VPS35, KDM8, TFIP11, SETD1A,
U2SURP, PPP2R3C, SKP1, PFDN1, HMGCR, EXOSC1, PYROXD1, UFL1, ZCRB1, CTR9, EBNA1BP2, TAF1B, RBMXL1, ECT2, TAF1A, GTF3C1, RTRAF, PCID2, KRABD5, GJA3, SRP68, RPL6, YEATS2, EWSR1, C19orf53,
NAPA, CEP192, TELO2, GTF3C6, CCT7, ZNHIT6, GGTLC2, TUBGCP3, PPIL2, VPS41, EIF2B5, TSG101, CDC40, SKA3, IER3IP1, RPS2, RPRD1B, SASS6, TSEN34, URB2, POLR1F, RTTN, USP39, NUP155, RNPS1,
DOLK, FBXO5, MRPL21, NHLRC2, ARPC4, AQP7, TIMM9, SMC6, WDR46, CEP43, ORC1, TIMM29, RAD9A, NRF1, GEMIN7, HSPE1-MOB4, MRGBP, GMPPB, THAP12, RPS3A, SF3A3, SLC35B1, TGS1, ATP6V1E1, KCMF1,
PNO1, POLR3D, NUCLEOLIN, OTOP1, USPL1, RPL15, PRPF3, SRF, CSTF3, NOL7, ST20-MTHFS, TIMM13, H2BC13, DPH2, GTF2H1, PSMD8, NUP98, ZNF217, H2AX, H2BC6, ATXN10, UTP11, PSMD12, PFN1, JAZF1,
TBP, C3orf38, DCLRE1B, OR4F4, PNN, DDX27, EEF1A1, AGAP6, MCMBP, PPIE, FAM25G, SRRT, POLR1G, REV3L, PDPK1, TUBA1C, STX18, HAUS4, SURF6, TCOF1, INTS5, SRP19, PPA2, RHEB, RPS7,
LENG8, C9orf78, SRSF10, UBR5, DNTTIP2, LSM10, MZT1, NFYC, ATP1A1, ZBTB17, DDX52, SDAD1, CACTIN, ELOC, CCDC86, DNAJC11, TMED7, MED20, UBC, STRAP, MAT2A, RBM42, NOPCHAP1, PGD, NXF1,
COPE, YBX1, ILK, CCAR1, SOD2, WDR33, CTC1, MED7, GTF3C2, ERCC3, CMPK1, ARFRP1, SDHAF2, MRPL12, ANAPC10, ENO1, WDR24, PCBP2, POT1, PFDN5, EIF1, TOE1, DDX19B, METAP2, NOL11,
KCNC3, EXOC4, YEATS4, CRLS1, POP4, GPX4, GPI, EXOSC9, HAMP, NFYB, EXOC3, RAD17, CHTF8, GFER, NELFCD, SNRNP48, SGF29, INO80, ZNG1B, TPR, DR1, GOSR2, NBAS, NSMCE3, CWF19L2,
PRELID3B, MCM3AP, GEMIN4, HNRNPC, SMC5, RPL17-C18orf32, OSTC, PYM1, RPL7L1, COPS2, UQCRH, ALYREF, TERF1, WAPL, ODR4, ALG1L1P, SPDL1, DCTN4, WDR25, RGPD6, VPS51, SKIC8, KRAS, NDC1, DYNLL1,
TEDC2, NOLC1, IRS2, TADA3, YARS2, HNRNPM, EIF5B, CDIN1, ZNF492, RPS19BP1, LAMTOR3, RPL28, INO80B, DOLPP1, UTP6, MARS1, DNLZ, TEN1, TUBGCP6, NUDCD3, BRCA2, CTNNBL1, SUGP1, SIN3A, UBA52,
EIF4G2, KDSR, VEZT, GTF3C3, MLST8, RPS27, SUPV3L1, TBCE, CHCHD1, GTF2H2C, TRMT6, GALP, ACTR3, BCLAF1, POTEG, RNF8, MCRS1, TSLIG1, EIF2S2, MAD2L2, PPP1CA, RPL36AL, CENPA, PPARGC1B, DNMT1,
ADAT3, YAE1, GLMN, KNL1, DNM2, FAM86B1, SPDYE1, PTK2, PRP4K, AATF, ELP4, GTF2A1, MFN2, RBM19, XRCC3, IFITM2, FMC1-LUC7L2, ANKRD20A2P, DCPS, PSME1, DDX19A, MRPS21, ATRIP, CTU1, RANBP2,
H2BC14, INTS8, SAMM50, RRP15, KANSL1, IPO11, FIP1L1, SYT1, DDX11, NAF1, MRPL43, ATP5MF, HIRA, PIK3C3, CHGA, DPH1, LAMTOR2, AASDHPPT, ZNF559, SRRM2, VPS33A, BTF3, MAU2, RPL30, CFDP1,
CACNB3, FGF10, KAT5, LCE1C, TARS2, ARPC2, H2BC4, MYH9, KDM2A, THOC3, AHCY, AAMP, DDX21, SHOC2, CEP131, VMA22, OR5K2, EIF4B, SART1, THAP11, DCTN2, VPS29, SRPRB, ARPC3, DGCR8,
CDK4, VMA12, CFAP20, CLSPN, BCAS2, NUMA1, SLBP, H2AC20, UFSP2, CXXC1, RCOR1, GLRX3, KLC2, CPSF6, CDS2, TTC1, ZNF335, PNPT1, UFC1, MRPL49, ATP6V1C1, LINC03124, YJU2B, SLC39A5, HMGN2,
ZNF407, HMGA2, USH1G, HAUS8, PFDN4, NUP153, PALB2, AGAP5, ABT1, EPN3, NOTCH2NLA, TAPT1, TARDBP, RINT1, BUB1, USP7, GOLGA6A, MED27, HDAC3, NUP35, UBALD1, CDCA5, PPAN-P2RY11, NELFE, IFITM3,
SEPHS1, DHX16, MRPL4, OSBP, CYFIP1, DHX9, SLC39A10, C1D, ACD, NR2C2AP, ZFP90, NUCB1, FNBP4, INS, NBPF3, RAD51C, POMP, RNF40, DPH5, PARN, RUMY2, OR1J1, PTBP1, OR7D4, ASH2L,
SLC7A6OS, PRODH, DPH6, RANBP3, ZFC3H1, H2AC12, KANSL2, MDM2, LAMTOR1, DDX1, TAF4, ADRM1, VMP1, H2AC4, C19orf25, LIN52, GPX5, CRKL, TUBA1A, ATP5F1B, BCCIP, ATP5F1E, EMC7, EIF3J, MIOS,
TSC22D2, TEDC1, GATA3, BDP1, USP8, TSFM, EMC4, OS9, CTDSP2, RPE, NOM1, EIF3L, DTX3, EMC1, MED29, SUGT1, FTSJ3, DSCR4, DHX36, RPS10, SPATA31A6, EGLN2, GABPA, ATF4, FBXO42,
VWA1, NOS1AP, RFC1, XRCC2, GOLGA8K, ARRB1, PLEKHG3, CMKLR1, MPHOSPH6, GLI1, CWC25, MRPS23, ARID3A, ZMYND8, MUS81, PDE4DIP, TAF3, MRPL27, CNPY2, TBC1D3B, NUP54, KIFC2, ETFB, GLE1, SRCAP,
LARP1, ITGB7, MRPL57, CTBP2, DPM2, OR4C6, MCM10, RPL35A, MRPL41, OST4, CDC26, UBE2N, ZNF253, PCNP, MYADM, PC, NSL1, SIGLEC6, HECTD2, PTCD3, MYO1H, DHX38, RPL41, MRPL33, CENPL,
GTF2F1, SNRPA, PRPF18, CENPT, PPY, KRTAP9-4, INTS15, OR10AD1, RPSA, VPS37C, SEC61B, NBEAL1, CENPC, RRP9, COG3, UBE3D, CDC42EP2, DNAJC24, MST1, NPM1, ANKRD49, LSP1, CASC3, TMEM119, METTL1,
NIPBL, KIF18A, ZNF382, SKP2, SCAF1, ARMC5, TAF12, DNAJC8, IFT70A, ZNG1C, PHAX, UBE2C, TICAM2, MRPL45, SARS2, PCNX3, HECTD1, CDK2, RPL34, OR6F1, HLA-C, PDCD6, FNTA, ZNF254, TSPAN31,
ARGLU1, PPP4R2, ZNF317, GTF2F2, MRPL34, COX7C, LENG1, PDCD7, EDAR, LTBP3, MRPS27, MRPS18A, USP37, DAXX, ASF1B, BNIP1, AGBL4, ICE1, ACTR5, COX5A, DERL2, CADM4, GEMIN2, DDX6, PABPN1L,
NAA35, H2AC7, HOXD13, TEPSIN, SEC63, DENR, NEMF, INTS6, MRPL32, GPR17, COX17, PRCC, COG8, MTPAP, SUCO, NPEPPS, HEATR3, H2AC6, RBAK-RBAKDN, MARS2, OR7A17, CNOT2, NDUFA11, CLDND1, CPAP,
DNAJB12, ELL, NFYA, TIMM22, MOG, INTS13, OR2M3, PSMD9, PAPOLA, VPS39, FAM32A, PKMYT1, HAUS2, YPEL5, HSPA14, ZNF692, WAC, MAD2L1BP, PUM1, ZNF676, AP2M1, LRPPRC, PRDM15, GTF2H2, CABP4,
OR2T3, MRPL53, GMNN, SERF2, MRPS11, POLRMT, TUBB8, CSNK1A1, INTS14, MAP4K2, WBP1L, SERBP1, SRRM4, CCDC6, C1QTNF4, RPL29, PEAK3, TUBB3, BRD8, NFRKB, ATP5F1D, MAPK14, HSD17B12, ATMIN, GOLGA6L10,
EIF1B, H3C13, PCDH1, CHLSN, H2AC14, BET1, STN1, OR1J4, H2AC13, TMEM184A, ATP23, NDUFB4, GON4L, OR4E2, MRPS16, WDR7, CENPS, CUL3, GOLGA8N, TIGD3, CYCS, AARS2, KRT8, SLC7A8, C12orf76,
RAB1B, FOXL2, MRPS9, UBXN4, MRGPRX3, MRPL15, CNN2, NDUFAB1, ZDHHC17, PNISR, ZNF622, EEF2KMT, NBPF11, COG2, TEAD1, CRACD, PISD, TTF1, NSD1, H2BC3, H3-5, JMJD6, ZNF763, RNF20, CRIPTO,
SZRD1, MRPS35, GSDMA, AVL9, PRODH2, ANKRD11, HOXA13, WTAP, TMSB10, GSTT2B, ZNF284, TTF2, ZNG1E, HGS, MRPL28, RMP24, H3-3B, MED10, H3-3A, YY1, FBLIM1, CENPE, OR8D1, SSBP1, IYD,
CFL1, CEND1, AAAS, MRPL16, DPY19L2, MIPEP, SGSM2, BRPF1, CD2BP2, CCDC78, NPAS4, LRP5, PDCD5, SELPLG, ANLN, RGPD2, ANKS6, CCS, MS4A8, EXOC5, DDRGK1, ZFP69B, WDR36, LSM12, DDIT3,
MBTD1, LIG1, RTF1, METAP1, SLC25A3, SGO2, DICER1, MAPK1, TFAM, AVIL, OR7A10, SUN5, USE1, NPIPA1, BCL9, PSAT1, EEF1B2, UBE2S, UNC45A, TRIR, EIF5AL1, APOLD1, VCPIP1, INHBE, ATP6V1D,
SARNP, SDC1, LAMTOR4, NCKAP1, KLHL11, ZWINT, COG4, VPS72, POGZ, CEP350, NDUFS5, TMEM82, REXO2, SRSF6, TCERG1, KRT10, ZNF236, PIK3R4, PEX1, LIN54, SETD1B, CALCB, ZNF14

Cells: SJSA-1 (Osteosarcoma Cell Line)
Setup: Timecourse, 21 Days
Phenotype: cell proliferation
